Organism: Homo sapiens
Source: Enrichr library LINCS L1000 Chem Pert Consensus Sigs
Set type: genes differentially expressed after treatment with a drug or compound
Resource: https://maayanlab.cloud/sigcom-lincs/#/Download

Up-regulated or higher (245):
ACTA2, ADM, AEBP1, AKR1B10, ALDH18A1, ALOX5AP, ANK2, ANXA6, AQP3, ARG1, ASAP1, ASRGL1, ATP5F1B, ATP5F1D, BARD1, BCAT1, BEX3, BEX4, BHLHE41, BPHL, BPI, BST1, BTG3, C5AR1, CA2,
CASP10, CCNB2, CCND1, CCNF, CD93, CD99, CDC14B, CDCA4, CEACAM8, CENPU, CFD, CHEK1, CHEK2, CIAO3, CIRBP, CKAP4, CKB, CLC, CLEC11A, CLIC5, CLINT1, CLTB, COL4A3, COLEC12, COX5A,
COXFA4L2, CPE, CRABP1, CRABP2, CREB1, CRIP1, CRIP2, CRISP3, CS, CTPS1, CTSG, CX3CR1, CXCL14, CYCS, DACH1, DBN1, DCT, DDX3Y, DEFA4, DEFB1, DHFR, DIAPH1, DLD, DLK1, DNAJB6,
DNTT, DPT, DPYD, DPYSL3, DTL, DUSP6, EIF1AY, EML4, EMP1, ERAP2, FABP1, FAH, FAM162A, FAR2, FBP1, FCGBP, FGFR1, FGFR4, FGG, FTO, FXYD2, FYB1, FZD7, GAL, GLTP,
GNAS, GNG5, GOLM1, GOLT1B, GPX7, GTPBP8, GULP1, HAL, HBB, HERC5, HK3, HLTF, HMGN1, HMMR, HOXB7, HOXC10, HOXC6, HSD11B2, IFI44, IFI44L, IFI6, IFIT1, IGF2BP3, IGFBP5, ISG15,
ITGB1BP1, ITGB2, ITM2C, JAM3, KCNJ16, KDM5D, KLF2, KLHDC8A, KRT1, KRT10, LAMP5, LAP3, LMO2, LRRC17, LRRN3, LTBP3, LYPD1, MAB21L2, MAL, MCM2, MCM3, METRN, MGAM, MGP, MTUS1,
MX1, MX2, MYCN, NCALD, NCAM1, NDUFC1, NEIL3, NETO2, NHP2, NOVA1, NPIPB3, NPTX2, NR2F2, NREP, NRP1, NSG1, NTRK2, NUSAP1, OAS1, OAS2, OAS3, P3H4, PAN2, PCLAF, PCOLCE2,
PDGFD, PEG10, PEG3, PFKL, PLBD1, PLK1, PLPBP, PNMA8A, PPARGC1A, PPP1R13B, PPP1R9A, PRAME, PRIM1, PRKAR2B, PRKCH, PRPF4, PSMA7, PTX3, RAB31, RAC2, RAD51C, RNASE2, RNASE3, RPL39L, RPN2,
RPS4Y1, RRM2, RSAD2, S100A7, S100A8, S100A9, SCG2, SCGB1D2, SCGB2A2, SCN3A, SCNN1B, SELL, SGCE, SH3TC1, SHOX2, SLBP, SLC16A4, SLC26A3, SMAD1, SMAGP, SOBP, SOX11, SPARC, SPP1, SRPRB,
SRSF7, SSBP2, SSPN, STIMATE, SULT1E1, TACC3, THBS4, TLR4, TMEM45A, TOP2A, TREM1, TSPAN7, TUBB2B, TYRP1, UBE2C, UBE2G2, UCHL1, UGT2B28, UNG, ZNF281

Down-regulated or lower (246):
ACSL5 ADAM9 AGPAT5 AGRN ALDH1A1 AMDHD2 AMIGO2 ANGEL2 ANKRD10 ANKRD27 ANPEP APBB2 APLP2 APOC1 APOE ARL4A AZGP1 BCL2L1 BCL2L2 BIK BLNK BTBD3 BTG2 CARD10 CAVIN3
CCL18 CCL19 CCN1 CCNG2 CD40 CD46 CDC50A CDH1 CDH3 CDK14 CDR2L CFB CHAC1 CHIC2 CHMP4A CHN1 CHN2 CHRDL1 CHST2 COL7A1 COQ8A CREG1 CRYM CTSB CTSH
CXCL1 CXCL13 CXCL2 CXCL5 DCAF8 DDAH1 DEPTOR DHX32 DSP DUSP10 EIF2S3 ENPP2 EPS15 EPS8L2 ERBB3 EXT1 F3 FAM3C FGF13 FILIP1L FTH1 FUCA1 FXYD3 FXYD5 GABBR1
GABRP GADD45A GALNT3 GAS6 GCLC GLUL GMPR2 GPNMB GPR161 GRB10 GRINA GSDME GZMA HECA HNMT HS2ST1 IFRD2 IGBP1 IL32 INSIG1 IRF6 IRF8 IRS2 ITGB4 ITPR3
JAK1 JCHAIN KCTD14 KLF5 KLHL24 KLK2 KRT14 KRT17 KRT18 KRT19 KRT7 KRT8 LAMB3 LAMC2 LHPP LIMK2 LRIG1 LRRC8D LSR LTBP2 LTF LUM LYN MAN1A2 MAP3K5
MCOLN1 ME3 MET MICAL2 MICU2 MME MMP9 MOCOS MS4A1 MSMB MSRA MT1M MTCL1 MUC16 NEFH NFKBIE NPTN NSDHL OFD1 OSBPL10 OSR2 PAGE4 PALLD PAWR PAX5
PBXIP1 PENK PERP PIGB PIP5K1B PLA2G7 PLAU PLEK2 PLEKHF2 PLK2 PLPP2 POU2AF1 PPL PPM1A PPP1R15A PRKCZ PRPS2 PRR15L PTGDS PTPRE RAD23B RAMP1 RAP2A RAP2B RARRES1
RARRES2 RASIP1 RB1CC1 RBM34 REG1A RELB RFX5 RND3 SCGB1A1 SDC4 SEL1L3 SELENBP1 SEMA3C SEMA4C SERPINA3 SERPINB5 SERPINB9 SERPINF1 SERPING1 SERPINI1 SFRP1 SH3BP4 SLC1A1 SLC1A4 SLC25A14
SLC33A1 SLC39A8 SLCO4A1 SMPDL3A SMYD2 SOCS2 SORD SPIB SPON2 STAP1 STAT3 STEAP3 STK26 SUV39H1 SWAP70 TACSTD2 TBX3 TCL1A TES TGIF1 TGM2 TJP2 TM4SF1 TM9SF3 TMEM158
TNFRSF10B TNFRSF14 TNKS2 TOGARAM1 TOM1L1 TRAF5 TRAPPC2 TRIM37 TSC22D1 TSPOAP1 TUBB4A UBE2J1 UFC1 VSNL1 WBP2 WDR45 WFDC2 XYLT1 YWHAH ZBTB18 ZDHHC6

Set: Ciprofloxacin
